CPC015 ASC 24H-tolbutamide-10.0
Homo sapiens, Enrichr library LINCS L1000 Chem Pert

Set type: genes differentially expressed after treatment with a drug or compound
Resource: https://clue.io/

Up-regulated or higher (46):
ATF2, ATP6V0A1, BAHCC1, C11orf71, CEP85, DKK3, DNAJB2, DPY19L2P2, DTL, DTNA, FGFR4, FSD1, GDI2, HAVCR1, HSPG2, IGF1R, IL6ST, JAG2, KCNQ2, KIAA0509, KLHL26, KNOP1, MAP2K3, MLEC, NEU2,
NPEPL1, NPHS1, NSUN5, PLSCR2, PLXDC1, PPP1R14B, PRCP, PSG1, PTPN21, RBKS, REEP4, RELB, RPA1, RREB1, SLC29A1, SOX11, SPINK2, SRC, WNT7A, WSB2, ZNF821

Down-regulated or lower (43):
ST3GAL6 RAB27A TSEN2 HERC6 AOX1 ZPBP APOC4 ASB4 BABAM2 CAPRIN1 CD81 H4C4 DHX29 IFNA2 APRT AURKA EGFR ITGB3 ZZEF1 PNLIPRP2 ZSCAN16 GNB5 BRCA2 ZSCAN12 CLTB
RARB CDK10 DICER1 ASGR2 GDPD5 PMPCA ADCY9 NR2F6 ASH1L ZYX ANKRD12 FKBP1A DLEC1 EHD2 AMZ2 CLDN7 ZNF839 ATXN7L1
